Organism: Homo sapiens
Source: CM4AI KOLF21J CRISPRi Gene Perturbation Atlas, Harmonizome

Up-regulated genes (213):
ABCA6, ABCG5, ACER1, ACKR3, ADGRF5, ALLC, AMZ1, ANGPTL5, ANGPTL6, ANXA8, AQP6, ARHGDIB, ARL13A, ASCL1, B3GNT8, BACC1, BTNL2, C18orf63, C1orf226, C1QTNF1, C1QTNF9B, C6, C6orf58, CATIP, CCDC17,
CCDC38, CCDC86, CD163L1, CD180, CD6, CD68, CDH17, CDK20, CEACAM20, CERKL, CES4A, CFAP141, CFAP74, CHADL, CHI3L2, CLDN1, CLINT1, COX8C, CRYZL1, CSAG3, CTXN3, CXCL13, CXCR5, CYP26C1, DAND5,
DHCR7, DNAAF19, DNAJC5G, DRC12, DSG1, EEF1AKMT3, EIF2B1, ENPP6, EXOSC9, FERMT2, FOSB, FTSJ3, FUT6, FXYD2, GABRA4, GATA3, GIPC3, GLOD5, GLYATL3, GYS2, H2BC8, H4C16, HES2, HES7, HLA-DQB2,
HMGB4, HNRNPD, HSFX4, HSPA12B, IFIT1B, IFITM10, IL17B, IL17RA, INHBA, INPP5D, IP6K3, IRS1, KHDC3L, KLHL41, KLK7, KLRF1, KRT15, LBHD2, LHX1, LOC124905976, LONRF3, LRRC71, LYPLA1, MAMDC4, MAP3K19,
MARK3, MMP1, MOB3A, MPP3, MSX2, MT4, MUC13, MUC21, MYL6B, MYOM2, NAT16, NCBP2L, NCKAP1L, NDP, NDUFAF1, NEURL3, NHLRC4, NIM1K, NOTCH2NLB, NPC1L1, NPIPB9, NR5A1, NXPH4, OR1L6, OR52E4,
OR6B3, OTOF, OXGR1, PAPOLB, PBX2, PCDHB13, PDCL2, PDE7B, PDSS2, PECAM1, PFDN6, PFKFB1, PGAM4, PGBDF, PHOX2A, PLAAT4, PLCZ1, PNLDC1, PNMA8B, PODN, POLR2M, POU3F4, PPHLN1, PRDX2, PRPSAP2,
PRTN3, RABL3, RBBP8NL, RDH16, RNF130, RNF227, RPS13, RRAGA, RSPO1, SAE1, SAMD5, SCG2, SERTM2, SHD, SHOC1, SIAH1, SIRAL1, SIX2, SIX4, SLC15A5, SLC34A1, SLC38A11, SLC38A3, SLC51B, SLC8A3,
SMIM23, SMPD1, SMPX, SOX30, SPDYC, SPECC1L, SPI1, STARD5, SV2B, TAS2R5, TBX10, TFAP2B, TG, THEMIS, THTPA, TIMD4, TMEM242, TMEM255A, TMEM276-ZFTRAF1, TMIGD3, TMPPE, TNF, TNFSF13, TNFSF8, TP63,
TPPP3, TRIM56, TSPAN1, TSTD1, UBE2NL, UBIAD1, USP49, WNT16, XKR3, ZC3H11B, ZER1, ZNF568, ZNF737

Silenced gene: ZNF653
